# INTS11

Organism: Homo sapiens
Source: CM4AI KOLF21J CRISPRi Gene Perturbation Atlas, Harmonizome

Up-regulated genes (244):
GABRR1, TAF4B, KLK6, CDKL4, LPAR5, TMEM253, TREX2, TRIM74, DNAH8, GBA3, LY6K, ASB12, FAM237A, BATF2, PCDHB8, BCO1, EGR1, RIPPLY2, RBM22, HUS1B, GPR22, WNT16, C1orf162, EML2, PNLDC1,
SLC22A7, GARIN1A, RTL5, ATG4A, OST4, SAG, CCDC81, TRPV6, DHFR2, SLC12A3, EFHC2, ZAR1L, C1GALT1C1L, SLC22A9, NDUFC2, NGB, TMCO5A, DLG5, TMEM132C, RERGL, CA2, CLDN9, NOS2, XCL1, FGF20,
SMIM5, UNC119, SMIM14, PSORS1C2, LOXL1, CIMAP1D, CCDC183, MYADML2, RAX, UBE2S, LGSN, SOWAHB, ACSS3, SRSF8, UBALD2, FAM194C, TARS2, CIMIP6, KLHL35, CLIC3, ABHD15, HGF, GRAP2, TSC22D2, TMPRSS11A,
SLC6A15, CABP4, ADGB, ZPBP, CSF3, CCDC74A, SPEM1, MSI1, EGFL7, MIXL1, PRSS53, MAP3K7CL, FAM180B, SPATA16, VCX, SLC17A7, SPRR2F, ANKRD34C, ZMYND10, TEX46, B3GNT9, PDF, HTR1B, PLXNA3, LYPD5,
F2, TRPM1, CRIP2, FGFBP1, WNT7B, SMPD1, GSTT4, SERPINB11, PDK4, GNAT1, KLK15, DAPL1, DMRT1, ZBTB37, H3C3, SPMIP9, LRRC43, SRL, PSMC6, SCG2, NR4A3, MTTP, SIAH3, TGM6, PVALEF,
PACSIN3, OSGIN1, CRYBA1, LEKR1, PCDHGC4, SHISA3, SERPINA5, ZNF556, ANKRD33, SLC7A9, LIX1, CLEC6A, PRRT1B, GRM6, ZNF3, VPS36, SHANK3, UPB1, ANXA1, NPFFR1, IL18R1, ARFGEF3, CPSF4L, SLC38A11, SLCO1C1,
GCM2, SLITRK1, DUXB, C2orf78, CSDC2, FAM167B, PPFIBP2, PCDHGB1, CFAP107, KLHL41, ARG1, KLK11, ZSCAN22, EPHA2, NTRK2, PNPLA1, KLB, SCRT2, SLC4A9, IGLL1, IL1A, ART1, CLDN14, EMILIN3, DCAF5,
ISYNA1, FABP4, UGT3A1, MYO7B, SLC17A6, HORMAD2, CSF1, SCGB1A1, PNOC, SPINK1, LRRC63, SWAP70, IL17REL, S1PR2, MAGEB17, CDKN2A, TERB1, MCHR2, F5, MTPAP, GSTT2B, LRG1, OSMR, TNFAIP2, DES,
NUTM1, MYOM2, METTL16, TSGA13, CCR9, LPO, HTR6, SLC4A1, ITIH4, EID3, LMOD3, C20orf204, SEMG1, ISL1, GOLGA8R, PDLIM2, NANOS1, CXCL13, NADK, KCNA1, INHBB, CCDC178, PIDD1, LIG1, ZNF831,
ZNF441, EPPIN, TPBGL, PAX7, FGF16, CIMIP2A, OR52N2, LRRC42, FAM240C, SAMD11, ITGAM, NPIPA7, LPCAT1, DPYSL5, TCN1, RPL3L, H1-8, LY6G6C, WT1
